Organism: Homo sapiens
Source: Harmonizome dataset Tahoe Therapeutics Tahoe 100M Perturbation Atlas
Set type: drug perturbation
Association: gene-drug perturbation associations by differential expression of gene following drug perturbation
Measurement: gene expression by RNA-seq

Increased expression (100):
- PALM2AKAP2 (PALM2 and AKAP2 fusion)
- FNDC3B (fibronectin type III domain containing 3B)
- FMNL2 (formin like 2)
- CD44 (CD44 molecule (IN blood group))
- TRIO (trio Rho guanine nucleotide exchange factor)
- DTNA (dystrobrevin alpha)
- TPT1 (tumor protein, translationally-controlled 1)
- PLOD2 (procollagen-lysine,2-oxoglutarate 5-dioxygenase 2)
- MYH9 (myosin heavy chain 9)
- ITGA2 (integrin subunit alpha 2)
- MSN (moesin)
- MAP1B (microtubule associated protein 1B)
- UACA (uveal autoantigen with coiled-coil domains and ankyrin repeats)
- AKAP12 (A-kinase anchoring protein 12)
- ERRFI1 (ERBB receptor feedback inhibitor 1)
- ABTB2 (ankyrin repeat and BTB domain containing 2)
- IGF2BP2 (insulin like growth factor 2 mRNA binding protein 2)
- ANXA2 (annexin A2)
- FLNB (filamin B)
- HSP90B1 (heat shock protein 90 beta family member 1)
- TM4SF1 (transmembrane 4 L six family member 1)
- ERC2 (ELKS/RAB6-interacting/CAST family member 2)
- MAP4K4 (mitogen-activated protein kinase kinase kinase kinase 4)
- ANKRD11 (ankyrin repeat domain 11)
- HSP90AA1 (heat shock protein 90 alpha family class A member 1)
- AHNAK (AHNAK nucleoprotein)
- SPAG9 (sperm associated antigen 9)
- ANGPTL4 (angiopoietin like 4)
- ABL2 (ABL proto-oncogene 2, non-receptor tyrosine kinase)
- YWHAZ (tyrosine 3-monooxygenase/tryptophan 5-monooxygenase activation protein zeta)
- HOOK2 (hook microtubule tethering protein 2)
- PTK2 (protein tyrosine kinase 2)
- LMO7 (LIM domain 7)
- DST (dystonin)
- ACTN1 (actinin alpha 1)
- HNRNPH1 (heterogeneous nuclear ribonucleoprotein H1)
- HSPA8 (heat shock protein family A (Hsp70) member 8)
- DYNC1H1 (dynein cytoplasmic 1 heavy chain 1)
- SAMD4A (sterile alpha motif domain containing 4A)
- MTHFD1L (methylenetetrahydrofolate dehydrogenase (NADP+ dependent) 1 like)
- UBR4 (ubiquitin protein ligase E3 component n-recognin 4)
- HILPDA (hypoxia inducible lipid droplet associated)
- AKAP13 (A-kinase anchoring protein 13)
- EIF4G2 (eukaryotic translation initiation factor 4 gamma 2)
- SH3KBP1 (SH3 domain containing kinase binding protein 1)
- THSD4 (thrombospondin type 1 domain containing 4)
- RAB6A (RAB6A, member RAS oncogene family)
- SERPINE2 (serpin family E member 2)
- CAVIN1 (caveolae associated protein 1)
- PITPNC1 (phosphatidylinositol transfer protein cytoplasmic 1)
- SDC4 (syndecan 4)
- SETD5 (SET domain containing 5)
- ATXN1 (ataxin 1)
- PPP1R15A (protein phosphatase 1 regulatory subunit 15A)
- ZFAND3 (zinc finger AN1-type containing 3)
- ANLN (anillin, actin binding protein)
- ZEB1 (zinc finger E-box binding homeobox 1)
- CTNNA1 (catenin alpha 1)
- DDX5 (DEAD-box helicase 5)
- LDHA (lactate dehydrogenase A)
- PBX3 (PBX homeobox 3)
- ELL2 (elongation factor for RNA polymerase II 2)
- APBB2 (amyloid beta precursor protein binding family B member 2)
- CANX (calnexin)
- OGA (O-GlcNAcase)
- S100A10 (S100 calcium binding protein A10)
- WSB1 (WD repeat and SOCS box containing 1)
- ANXA5 (annexin A5)
- ITGB1 (integrin subunit beta 1)
- TOP2B (DNA topoisomerase II beta)
- GOLGA3 (golgin A3)
- EXT1 (exostosin glycosyltransferase 1)
- CALR (calreticulin)
- XPO1 (exportin 1)
- PKM (pyruvate kinase M1/2)
- HNRNPA2B1 (heterogeneous nuclear ribonucleoprotein A2/B1)
- SERPINE1 (serpin family E member 1)
- TIMP1 (TIMP metallopeptidase inhibitor 1)
- MEF2A (myocyte enhancer factor 2A)
- PRSS23 (serine protease 23)
- NSD2 (nuclear receptor binding SET domain protein 2)
- CTNNB1 (catenin beta 1)
- PGK1 (phosphoglycerate kinase 1)
- SYNJ2 (synaptojanin 2)
- HIPK2 (homeodomain interacting protein kinase 2)
- WAC (WW domain containing adaptor with coiled-coil)
- NUMA1 (nuclear mitotic apparatus protein 1)
- RNF24 (ring finger protein 24)
- B2M (beta-2-microglobulin)
- IFIT2 (interferon induced protein with tetratricopeptide repeats 2)
- SQSTM1 (sequestosome 1)
- TPM4 (tropomyosin 4)
- NDRG1 (N-myc downstream regulated 1)
- ETS1 (ETS proto-oncogene 1, transcription factor)
- DIAPH1 (diaphanous related formin 1)
- MATR3 (matrin 3)
- UBE2E2 (ubiquitin conjugating enzyme E2 E2)
- CDK6 (cyclin dependent kinase 6)
- YWHAE (tyrosine 3-monooxygenase/tryptophan 5-monooxygenase activation protein epsilon)
- SPTBN1 (spectrin beta, non-erythrocytic 1)

Decreased expression (100):
GAPDH, IGFBP3, AKAP9, ANKRD28, ABL1, MIS18BP1, DNER, RSF1, BRAF, TAF1D, MBD5, BPTF, TAS2R14, BCAS3, PCNX4, MBNL1, RSRC2, RBM26, FBXL17, CWF19L2, RAB3GAP1, PTMA, ZC3H12B, NCEH1, EXOC6B,
CRIM1, CEP290, SGO2, VPS13B, SCFD1, MBNL2, FTH1, EFNA5, TCF12, SMCHD1, LRCH1, PRH1, ERCC6L2, DPYD, TFDP2, ETV6, RB1, CDC25C, BBX, ATP1B3, SIK2, TAX1BP1, ITPR2, CEP70, ITCH,
RAPGEF6, DDX60, KIAA1328, DARS1, WWTR1, STRN3, RABGAP1, PDE4D, C2orf42, RFC3, BRIP1, DIAPH3, ARL8B, HNRNPC, BRCA2, NUFIP2, KIAA1958, BAZ2A, ATF6, DDX17, MRE11, UBR2, ATM, RIN2, ADIPOR2,
GPC6, AKT3, BDP1, KRIT1, R3HDM1, MECP2, RB1CC1, SAR1B, FNIP1, PIBF1, EPRS1, EVI5, CERT1, NPAT, CKAP2L, SRPK1, RPLP1, THOC2, C2CD3, AKAP11, SMAD2, FRS2, SRBD1, TRMT11, PPP1R10

Gene set: Peretinoin_SW 1271
Peretinoin perturbation in SW 1271 cell line (Tahoe Therapeutics)
